# CPC006 HCT116 6H-manumycin a-9.08

Organism: Homo sapiens
Source: Enrichr library LINCS L1000 Chem Pert
Set type: genes differentially expressed after treatment with a drug or compound
Resource: https://clue.io/

Up-regulated or higher (113):
AAGAB, AASS, ABCA1, ABHD2, ACAA2, ADAM18, ADAM22, ADCY2, ADH5, ADRA1A, ALDOB, AMZ2, ANXA2P1, AP1M2, APOBEC3G, ARHGEF3, ASCC1, ASRGL1, ATG9A, B3GALT1, BAG3, BBIP1, BCR, BSPRY, C11ORF48,
C5, C6orf62, CAPZA2, CASP1, CCDC22, CCL25, CD81, CDHR1, CENPS, CEP68, CLCNKB, CLU, CNTN1, COCH, COL1A1, CREB3L1, DAZAP2, DICER1, DNAI2, DNMT3L, DTL, EDA, EIF3M, ELAVL1, ENSA,
EP300, EPS8, ERBIN, ERLIN1, ESR1, EZH1, EZH2, FBL, GDI2, GYG2, HAX1, HBB, HEBP1, HLF, HLTF, HSP90B1, HSPH1, IFNA2, IL17RC, IL6ST, INF2, ING1, IQCH, ITGB3, KCNJ1,
KLHL27, LOXL1, MBNL2, MELK, MIA2, NABP1, NPBWR2, NR0B1, NR0B2, NR2F6, NREP, NRL, NSUN6, PHGDH, PLA2G2E, PLCE1, PMP22, PMPCA, PNLIPRP2, POLD4, PRY, PSMA7, PTK2B, RARB, RHOV,
RITA1, RPA2, RTN3, SCCPDH, SMC1A, ST3GAL6, TAF1D, TCP10L3, TFPI, UBQLN2, ZFAND5, ZNF586, ZWINT

Down-regulated or lower (50):
AGRN ARL3 ARSD ATF4 ATRX BAIAP3 BCKDHB BLCAP BLTP2 CADM4 CAPN1 CAPN9 CAPNS1 CCDC30 CDC25A CDK2AP1 CHIC2 CLDN18 COMMD9 CRYZ DAXX DKFZP434A062 DNAH3 DTNB EGFR
EIF1 EIF2B3 EPHB1 FAM50A FERMT2 IL1R1 IPO13 JADE2 KLF3-AS1 LBP LHCGR MAPKAPK2 NUS1P3 OPRM1 OXCT1 RAC2 RBM6 RECK SNTB2 TAPBPL TLE1 TOP2A TP53BP1 USP22 ZNF593
